# BB-56-DB67_0.01uM

Organism: Homo sapiens
Source: Harmonizome dataset NIBR DRUG-seq U2OS MoA Box Gene Expression Profiles
Set type: drug perturbation
Association: gene-drug perturbation associations by differential expression of gene following drug perturbation
Measurement: gene expression by RNA-seq

Dose=0.01uM, AG 490, Jak2 Inhibitors;Antiinflammatory Drugs;STAT-3 Inhibitors;Jak3 Inhibitors targeting JAK2, JAK3, STAT3 (Novartis, 5328779)

Increased expression (1):
HAL

Decreased expression (4):
RPL11, MYL6, SAFB, HLA-B

Link: https://pubchem.ncbi.nlm.nih.gov/compound/5328779
